Organism: Mus musculus
Source: Enrichr library Gene Perturbations from GEO
Set type: genes differentially expressed after knockdown, knockout, mutation or overexpression of the named gene
Resource: http://www.ncbi.nlm.nih.gov/geo/

Up-regulated or higher (330):
Smad6, Rundc3a, Cbr2, Cxadr, Rapgef6, Plxnb2, Crip2, Elf3, Shld2, Gm9, Kcnk1, Hid1, Pof1b, Acad11, Adgrg1, Rab12, Usp2, Mfsd12, Inhbb, Slc43a3, Ca4, Dynlt3, Naaladl1, Rnf39, Sema3c,
H2bc4, Smc1b, Ppp1r9b, Spty2d1, Efna3, Cfap144, Cxcl10, Sox15, Ptk2b, Usp17lb, Fryl, Pank3, Ccp110, Eif1ad7, 4930550C14Rik, Vegfa, Rpgrip1l, Mpped2, Gm20865, Nkx2-9, Urah, Cdk19, Tmem54, Klf4, Ephx2,
Pim2, Ghr, Ccno, Tnfrsf1a, Wnt7b, Ranbp10, Slc5a5, Ndst1, Raet1b, Vmn1r152, App, C1s1, Vstm5, Got1l1, Fat2, Nanos3, Prss42, Prkch, Ldlrad4, Rsph1, Nos1, Gm1322, Alyreffm10, Sptbn2, Nfasc,
Zdbf2, Rdh7, Mok, Dtl, Pkhd1, Mbnl1, Mycn, Gramd2b, Slc36a1, Xist, Or52s1b, Abca1, Bcl2l14, Rragc, Sp6, Sox18, Lgals12, Bcl9, Ddit4, Cep170, Sh3bp1, Mobp, Prdm1, Ckb, Ccs,
Zfp317, Slc35c1, Msantd5f6, Krt17, Tmprss13, Grhl2, Ms4a6d, Catip, Elk4, Lxn, Cbfa2t2, Tprn, Sorl1, Fgf18, Ccne2, Hopx, Pdlim4, En2, Sgk1, Zfhx2os, H1f0, Esrp2, Abcb10, Atp1a3, Adgrg6,
Snord1b, Slc25a17, Eif1ad6, Ppl, Isg20, Slc29a3, Zscan4b, Septin9, Adgrb1, Pdk2, Polh, Nt5dc3, Oas1a, Slc40a1, Nf1, Sgms2, Prss52, Camsap3, Ahr, Mir27b, Fam168a, H3c15, Ca12, Gbp2b, Lef1,
Sprr2e, H1f10, Cd74, Zbtb7b, Fgfbp1, 2310030G06Rik, Crispld2, Rab15, Cyyr1, Dnai4, Mex3b, Tcstv2c, Sec14l1, St3gal4, Tspan2, Tcp10a, Gm3579, 2610528J11Rik, Nck2, Bnipl, H2-Eb1, Kit, Stard8, Clu, Mn1,
Scmh1, Ly6a, Zfp148, Thbs1, Smox, Mob4, Itpr2, Ovol1, Platr25, Ptpru, Atp11a, Trim32, Gata2, Cldn7, Atp2b4, Eva1a, Nfib, Samt1, Zfp352, Tgfbi, Cav1, Snord14d, Tcp11l2, Rbm47, Malat1,
2410137M14Rik, Fam222a, Cabp7, Abtb3, Ifngr2, Il17re, Ptch2, F11r, Lipo1, Hsf5, Adamts1, H60a, Stard10, Boll, Gli1, Rcor1, Eef2k, Khdc3, Eif1ad15, Calb2, Lad1, Gulo, Pdgfc, Slc37a3, Hmgn2,
Muc1, Serinc5, Foxj1, Sigirr, Psd4, Tbc1d12, 9330159F19Rik, Gprc5b, Pierce1, Tmem108, Ppp2r2c, Bcor, Dcaf1, Cybb, Gbp2, Gm10413, Csf1, Mterf2, Ash1l, Apod, Shb, Derl3, Tmem120b, Rab25, Mllt1,
Tdpoz3, Apobec1, Msl3, H3c4, Efemp1, Rac3, Fgfr2, Erbb3, Ephx1, Lclat1, Ifitm3, Bace1, Pabpc6, Sstr2, Hal, Hck, Zfp750, Aldh3b2, Prom2, Stk38, Ccnd2, Ano9, Usp17lc, Hivep2, Fxyd5,
Ephb2, Tfap2c, Zfp869, Vmn1r53, Dab2ip, Gjb4, Il1r2, Cacng8, Paqr3, Mcc, Akt1s1, Ermp1, Miip, Pm20d1, Slc23a4, Gal, Ptch1, Oas1d, H60b, Carhsp1, Sprr2a2, Igfbp3, Gm20809, Ldhal6b, Aldh3b3,
Mob1b, Cpne5, Btg2, Ptpn4, Lypd6, Tmem181c-ps, Ttyh2, Pramel39-ps, Igf2, Atp8b1, Rai1, Pbk, Nek3, Wdr45, Ccnc, Arid3a, Pip5k1a, Wdr93, Esrp1, Plxdc2, Fv1, Tcim, Snord14e, Cyb5r1, Calml4,
Eloa, Fgf17, Tcf19, Slc11a1, Xirp2

Down-regulated or lower (270):
Pla2g1b, Hipk3, Fmc1, Tmem45a, Dhrs7, Satb1, Pax6, Cfap77, Slc19a3, Rhoc, Babam1, Gm14305, Lpar4, Zfp229, Txnip, Sprr2b, Mgat4b, Atxn7l1, Sox4, Kbtbd8, Or5w22, Tmem175, Tagln, Kcnh7, Ndrg1,
Tm4sf5, Smarca1, Epdr1, Tmem74, Gpc6, Cyria, Zic5, Ccdc68, Slc15a1, Scrn1, Usp44, Tax1bp3, Spink1, Suox, Rpp21, Serpine1, Zfp1000, Lrrc8a, Cdca7, Hgsnat, Mt1, A2m, Satb2, Crebl2, Dram2,
Rab33a, Stradb, Aim2, Ddah1, Camkmt, Defa31, Idh1, Iqgap2, Slc12a8, Tmem62, Mapk4, Kitl, Timm8a2, Vmn2r22, Anxa5, Ak4, Pmel, Cdh13, Maneal, Plekha2, Slc35f2, Elmod2, Aig1, Susd2, Cerkl,
Dclk2, Lrrn1, Tmem87b, Pbx3, Agpat3, Cd151, Fkbp1b, Cdkl5, Zfp867, Mapk6, Wfdc2, Col6a5, Cd24a, Cox20, Spta1, Bcl6b, Cntfr, Rasgef1a, Pam, Arl6ip5, Zp3, Chn1, Lurap1l, H2-T22, Tmem47,
Cdkn1b, Spryd4, Cpt1b, Emx2, Nefl, Steap1, Pde3b, Platr8, Plxdc1, Cphx1, Zfp819, Mapk12, Arsk, Nlrc4, Cpne3, Ptprz1, Man1a, Pttg1, Flot2, B3galnt1, 4930519F16Rik, Dgkb, Tm7sf2, Tmem50b, Tceal1,
Gm10033, Steap2, Prmt8, Or8b3, Lonrf1, Gm10406, Or13a26, Macroh2a2, Zdhhc2, S100a1, Zfp558, Lrp4, BC028528, Themis, Fbxo27, Mettl22, Mmp9, Rora, Cdh9, Rab30, Tmem150a, Hacd1, Tmed4, Tmem64, Robo4,
Mir135b, Cdo1, Meis2, Mvp, H2ac21, Spic, Gm2237, Taf9b, Spink10, Dpysl3, Ca13, Rnf13, Defb4, BC021614, Entrep1, Zfp930, Map7d3, Tcl1, Tbx20, Dnmt3a, Zfp37, Mmd, Slc6a15, Tll1, Fabp3,
Adgrg5, Slc35b4, Pltp, Atp1a4, Nova1, Atg4c, Nanos1, Fkbp14, Pdzd2, Itm2a, Acta1, Pcsk1, Prtg, Clip4, Krtap9-22, Adora2b, Bcar3, 2610042L04Rik, Fgf10, Acaa2, Egr1, AI987944, Tlcd1, Crebrf, Gprc5a,
Ramp3, B3gnt5, Ebf1, Pla1a, Or7g21, Zfp623, Optn, Zcchc3, Slc35d1, Gcnt1, Stambpl1, Snord116, Diaph2, Cdc14b, Mme, Trim71, Spin4, Tshz3, Ppbp, Acadl, Dnmt3b, Gvin2, Dcaf12l1, Slc25a20, Tubb2a,
Neurod1, Gstm5, Lefty1, Ammecr1, Parp14, Lefty2, Kctd16, Impdh1, Sgo2b, Fibp, Usp26, Zic2, Ormdl1, Rigi, Plekhj1, Gucy1a2, Bche, Elmo1, Gnb4, Nexn, Shisal2a, Cers6, Prkd1, Anxa2, Cyp2j13,
Pla2g7, Aass, Ark2c, Tlcd3a, Slc30a4, Spryd3, Slc35f1, Zswim5, Tlcd5, Pde8a, Aard, Crym, Zfp939, Hps3, Ldhb, Sh3gl1, Nr6a1, Ptgr3, Clvs2, Acta2

Set: Trim71 KD mouse GSE37712 sample 1713
Study: GSE37712
